Almonertinib (mesylate)_HS-578T
Homo sapiens, Harmonizome dataset Tahoe Therapeutics Tahoe 100M Perturbation Atlas

Almonertinib (mesylate) perturbation in HS-578T cell line (Tahoe Therapeutics)

Set type: drug perturbation
Association: gene-drug perturbation associations by differential expression of gene following drug perturbation
Measurement: gene expression by RNA-seq

Increased expression (100):
SERPINE1, COL6A3, ATP13A3, KLF7, KCNMA1, TGFBI, TRIO, TIMP3, POSTN, SMAD3, FOSL1, PDE10A, HMGA1, RASA2, PABPC1, ITGA2, CAMTA1, MYH9, MT2A, HNRNPA2B1, GRB10, SHB, PFN1, NAV2, IGFBP3,
ARRDC3, RPL3, COL5A1, SBF2, ADAM12, FLNB, MYO9B, ITGA5, P4HB, EEF1G, FMNL2, HNRNPA1, RUNX1, VEGFA, KMT2E, TNIP1, MSN, DOCK5, PTK2, TNS1, RPL13A, PPP1R15A, ANKRD11, KLF6, ZNF292,
EEF1A1, VASP, GANAB, S100A9, SEPTIN9, RPL26, LAMC1, ABCA1, PDE8A, ANTXR2, MRPS6, MKI67, CALR, RPL5, NFIX, TPM2, STC1, PLEKHA4, COL1A2, ANKH, WDR45B, TMEM65, ZFAND3, SMURF1, NCOR2,
MYL6, WSB1, TMEM165, NCKAP1, TPM3, ITGA11, FOXJ3, SLC6A6, COL6A1, RPL23, AXL, DDIT4, POTEF, UBA6, SIPA1L3, COL1A1, PACSIN2, ZNRF1, TNRC6A, ECE1, AKT3, ZNF148, GOLGA4, PSD3, SMG6

Decreased expression (100):
- HSPA5 (heat shock protein family A (Hsp70) member 5)
- GAPDH (glyceraldehyde-3-phosphate dehydrogenase)
- FN1 (fibronectin 1)
- VIM (vimentin)
- HSP90B1 (heat shock protein 90 beta family member 1)
- CXCL8 (C-X-C motif chemokine ligand 8)
- CD44 (CD44 molecule (IN blood group))
- SPARC (secreted protein acidic and cysteine rich)
- FTH1 (ferritin heavy chain 1)
- FBN1 (fibrillin 1)
- CLIC4 (CLIC family member 4)
- ALCAM (activated leukocyte cell adhesion molecule)
- IL6ST (interleukin 6 cytokine family signal transducer)
- EEF2 (eukaryotic translation elongation factor 2)
- AHNAK (AHNAK nucleoprotein)
- GOLGB1 (golgin B1)
- TMSB10 (thymosin beta 10)
- PDLIM5 (PDZ and LIM domain 5)
- ITGB1 (integrin subunit beta 1)
- CANX (calnexin)
- IER3 (immediate early response 3)
- VCL (vinculin)
- CDH13 (cadherin 13)
- LOC112694756 (uncharaterized LOC112694756)
- PLOD2 (procollagen-lysine,2-oxoglutarate 5-dioxygenase 2)
- HDLBP (high density lipoprotein binding protein)
- FTL (ferritin light chain)
- ENO1 (enolase 1)
- YWHAZ (tyrosine 3-monooxygenase/tryptophan 5-monooxygenase activation protein zeta)
- OSMR (oncostatin M receptor)
- SOD2 (superoxide dismutase 2)
- RPLP1 (ribosomal protein lateral stalk subunit P1)
- GNB1 (G protein subunit beta 1)
- ASPH (aspartate beta-hydroxylase)
- ERRFI1 (ERBB receptor feedback inhibitor 1)
- VDAC1 (voltage dependent anion channel 1)
- ZSWIM6 (zinc finger SWIM-type containing 6)
- ZBTB20 (zinc finger and BTB domain containing 20)
- SP100 (SP100 nuclear body protein)
- P4HA2 (prolyl 4-hydroxylase subunit alpha 2)
- PARP14 (poly(ADP-ribose) polymerase family member 14)
- RPS20 (ribosomal protein S20)
- ANXA2 (annexin A2)
- NPM1 (nucleophosmin 1)
- MTDH (metadherin)
- PALLD (palladin, cytoskeletal associated protein)
- UBC (ubiquitin C)
- IARS1 (isoleucyl-tRNA synthetase 1)
- NKAIN3 (sodium/potassium transporting ATPase interacting 3)
- RBMS3 (RNA binding motif single stranded interacting protein 3)
- RAD21 (RAD21 cohesin complex component)
- SPDYA (speedy/RINGO cell cycle regulator family member A)
- TTC3 (tetratricopeptide repeat domain 3)
- BNIP3L (BCL2 interacting protein 3 like)
- TIMP1 (TIMP metallopeptidase inhibitor 1)
- COPB1 (coat protein complex I subunit beta 1)
- RPLP0 (ribosomal protein lateral stalk subunit P0)
- SQSTM1 (sequestosome 1)
- EIF1 (eukaryotic translation initiation factor 1)
- ZBTB38 (zinc finger and BTB domain containing 38)
- RRBP1 (ribosome binding protein 1)
- CAVIN1 (caveolae associated protein 1)
- RPS6 (ribosomal protein S6)
- HERPUD1 (homocysteine inducible ER protein with ubiquitin like domain 1)
- ASAP1 (ArfGAP with SH3 domain, ankyrin repeat and PH domain 1)
- PDIA5 (protein disulfide isomerase family A member 5)
- GBE1 (1,4-alpha-glucan branching enzyme 1)
- PJA2 (praja ring finger ubiquitin ligase 2)
- ATF4 (activating transcription factor 4)
- PNRC1 (proline rich nuclear receptor coactivator 1)
- NABP1 (nucleic acid binding protein 1)
- SEC24D (SEC24 homolog D, COPII component)
- ANKHD1 (ankyrin repeat and KH domain containing 1)
- AGO3 (argonaute RISC catalytic component 3)
- HSP90AA1 (heat shock protein 90 alpha family class A member 1)
- IQGAP1 (IQ motif containing GTPase activating protein 1)
- ZNF644 (zinc finger protein 644)
- RPL30 (ribosomal protein L30)
- NEK10 (NIMA related kinase 10)
- RHOA (ras homolog family member A)
- EXT1 (exostosin glycosyltransferase 1)
- PTGS2 (prostaglandin-endoperoxide synthase 2)
- TAX1BP1 (Tax1 binding protein 1)
- EDIL3 (EGF like and discoidin domains 3)
- BTG1 (BTG anti-proliferation factor 1)
- AHR (aryl hydrocarbon receptor)
- ARFGAP3 (ARF GTPase activating protein 3)
- INTS6 (integrator complex subunit 6)
- LMAN1 (lectin, mannose binding 1)
- RPS5 (ribosomal protein S5)
- GNAS (GNAS complex locus)
- BZW1 (basic leucine zipper and W2 domains 1)
- RAB2A (RAB2A, member RAS oncogene family)
- TMEM263 (transmembrane protein 263)
- RTN3 (reticulon 3)
- ABI3BP (ABI family member 3 binding protein)
- TMSB4X (thymosin beta 4 X-linked)
- RIGI (RNA sensor RIG-I)
- FNDC3B (fibronectin type III domain containing 3B)
- SLC39A14 (solute carrier family 39 member 14)
